Organism: Mus musculus (genes given as human orthologs)
Source: ChEA3 benchmark signatures
Content: genes that go up after a single transcription factor is knocked out, knocked down or overexpressed (GEO study)

Genes (293):
ABCA1 ABHD12 ACTB ACTR3 ADAM8 ADAM9 ADGRE1 AIF1 ALOX5AP ANAPC5 ANXA2 ANXA5 APOE ARL4C ARPC2 ARPC5 ASAH1 ATP13A2 ATP1B3 ATRIP B2M BACH1 BAG1 BASP1 C1QA
C1QC C3AR1 CALM2 CAPNS1 CAPZA2 CCL5 CCNL1 CD14 CD302 CD36 CD44 CD47 CD48 CD53 CD5L CD72 CD84 CD99 CDC42 CDK2AP1 CEBPA CEPT1 CGGBP1 CHCHD2 CHMP4B
CHMP5 CITED2 CLEC4D CLIC1 CLIC4 CLTA CMIP CMPK1 CNDP2 COP1 CSF1R CST3 CTSC CTSL CTSS CXCL10 CXCL16 CYBB CYRIB DEK DENND5A DNAJC8 DUSP1 EFHD2 EHD4
EIF3F EIF5A EIF6 EVI2A EVI2B FBXW11 FCER1G FCGR2B FERMT3 FGD2 FGL2 FOLR2 FOS FTH1 FYB1 GBP7 GCLM GDI2 GLIPR1 GNAI2 GNAS GNB2 GNG5 GPX1 GSN
GTPBP2 H2AZ1 H2AZ2 H2BC13 H3-3B HACD2 HCK HEXB HPRT1 HSD17B11 IFIH1 IFIT1 IGF1 IL10RB IRF1 ISCU ITGAM ITGB5 ITM2B KCNN4 LCP1 LGALS1 LGALS3BP LIMD2 LPL
LST1 LYL1 LYN MAFB MALAT1 MAP2K1 MAP4K3 MAPK1 MARCKS MBNL1 MCL1 MDFIC METRNL MGST1 MMP14 MPEG1 MRPS30 MS4A7 MYD88 MYLIP NADK NCF1 NCKAP1L NDFIP1 NDUFA3
NEDD8 NRP1 NRROS OAZ1 OSTF1 OTULINL P2RY6 PACSIN2 PAIP2 PARP9 PCBP1 PCNA PDGFC PFN1 PICALM PIK3AP1 PITPNA PKM PLBD1 PLTP PNP PPIA PPP1CC PPP2CA PRDX1
PSENEN PSMB8 PTGES3 PTMS PTP4A2 PTPN18 PTPRA PTPRC PYHIN1 RAB1A RAB8B RABAC1 RAC1 RAP1B RBMS1 RGS10 RGS2 RHEB RHOB RHOQ RNASE4 RNF130 RNF149 RPL10A RPL11
RPL13 RPL15 RPL26 RPL34 RPL35 RPL35A RPL36 RPL37A RPL39 RPL5 RPL7 RPL7A RPL8 RPL9 RPLP0 RPLP1 RPLP2 RPS10 RPS11 RPS12 RPS14 RPS15A RPS2 RPS20 RPS21
RPS24 RPS25 RPS26 RPS27A RPS28 RPS4X RSAD2 RSRP1 RTN4 RTP4 S100A4 S100A6 SARAF SCAND1 SDCBP SELENOP SERINC3 SERP1 SFT2D1 SHISA5 SIRPA SLC37A2 SMPDL3A SNRPE SNX3
SNX5 SPI1 SQSTM1 SRSF4 SRSF9 STAP1 STAT1 SUMO2 SUN2 SVBP TAB2 TGFB1 TGFBI THEMIS2 TIFA TIMP2 TM6SF1 TM9SF2 TMEM106A TMEM176B TMEM243 TMSB4X TNFAIP2 TPD52 TRMT112
TUBA1B TXNIP TYROBP UBC UBE2G1 UBR5 UCP2 UNC93B1 UQCRB VIM WNK1 WWP1 YBX1 YWHAH ZDHHC14 ZFAND6 ZMYND8 ZNRD2

Experiment: VDR KO MOUSE GSE2421 CREEDSID GENE 2719 UP
